Organism: Homo sapiens
Source: Harmonizome dataset Tahoe Therapeutics Tahoe 100M Perturbation Atlas
Set type: drug perturbation
Association: gene-drug perturbation associations by differential expression of gene following drug perturbation
Measurement: gene expression by RNA-seq

Increased expression (100):
HSP90AA1 SLC2A1 EEF2 EGR1 ACTG1 EGFR HSPA8 SNX9 HMGA2 ITGB1 FHL2 RPL3 ITGA2 RPS19 MYH9 AREG HSP90AB1 ATXN1 RPL37A RPLP2 RCOR1 ZSWIM6 YWHAZ FLNA HILPDA
RPLP1 MCL1 EZR SYNE2 RPS8 RPS17 POTEF HIVEP2 FHIT ITGA6 TSC22D2 MT2A RPS12 FLNB PLEC PCBP2 RPS23 NDRG1 TUBB4B BRD2 EEF1G HNRNPA2B1 EPHA2 CENPF PRELID2
GAPDH NAV2 GPC5 APLP2 RPL17-C18orf32 FLOT1 GCLC HERPUD1 RPS29 HOMER1 B2M HDAC4 SPATS2L MBOAT2 ATP2B1 MPRIP FAM168A SAMD4A RPL37 NR4A2 RACK1 EFNB2 KLF12 HDGF EEF1A1
DCBLD2 POLR2A ZFAND3 KTN1 SLC7A1 IER2 DNAJB6 ENO2 INTS6 TOP2A PPP1R15A DDIT4 PGM3 ANXA2 IL18 NT5E PDE10A H1-10 PTPRG SPTBN1 TEAD1 TUBA1B ATP5F1B SMAD3 SPTAN1

Decreased expression (100):
- CD55 (CD55 molecule (Cromer blood group))
- LMO7 (LIM domain 7)
- CD36 (CD36 molecule (CD36 blood group))
- PTMA (prothymosin alpha)
- HDAC2 (histone deacetylase 2)
- SERINC5 (serine incorporator 5)
- TAF1D (TATA-box binding protein associated factor, RNA polymerase I subunit D)
- OXR1 (oxidation resistance 1)
- PPP2R2A (protein phosphatase 2 regulatory subunit Balpha)
- TOP1 (DNA topoisomerase I)
- RAB10 (RAB10, member RAS oncogene family)
- RBM25 (RNA binding motif protein 25)
- MTAP (methylthioadenosine phosphorylase)
- ITPRID2 (ITPR interacting domain containing 2)
- NCEH1 (neutral cholesterol ester hydrolase 1)
- RUNX2 (RUNX family transcription factor 2)
- NEMF (nuclear export mediator factor)
- TXNRD1 (thioredoxin reductase 1)
- ANXA1 (annexin A1)
- RPS24 (ribosomal protein S24)
- PERP (p53 apoptosis effector related to PMP22)
- OSBPL3 (oxysterol binding protein like 3)
- ARHGAP32 (Rho GTPase activating protein 32)
- NCOR1 (nuclear receptor corepressor 1)
- DSPP (dentin sialophosphoprotein)
- PDLIM5 (PDZ and LIM domain 5)
- FERMT1 (FERM domain containing kindlin 1)
- PPFIBP1 (PPFIB scaffold protein 1)
- TBL1XR1 (TBL1X/Y related 1)
- SLC25A36 (solute carrier family 25 member 36)
- FOXO1 (forkhead box O1)
- NR4A1 (nuclear receptor subfamily 4 group A member 1)
- ARFGEF2 (ARF guanine nucleotide exchange factor 2)
- HSPA5 (heat shock protein family A (Hsp70) member 5)
- PUM2 (pumilio RNA binding family member 2)
- PAN3 (poly(A) specific ribonuclease subunit PAN3)
- TCF12 (transcription factor 12)
- KLF3 (KLF transcription factor 3)
- EVA1C (eva-1 homolog C)
- PRKDC (protein kinase, DNA-activated, catalytic subunit)
- RSL1D1 (ribosomal L1 domain containing 1)
- NFXL1 (nuclear transcription factor, X-box binding like 1)
- CMSS1 (cms1 ribosomal small subunit homolog)
- TNPO1 (transportin 1)
- ZMYM2 (zinc finger MYM-type containing 2)
- GOLGA4 (golgin A4)
- GPRC5A (G protein-coupled receptor class C group 5 member A)
- LRPPRC (leucine rich pentatricopeptide repeat containing)
- FMN1 (formin 1)
- NEK7 (NIMA related kinase 7)
- THOC2 (THO complex subunit 2)
- TCERG1 (transcription elongation regulator 1)
- NF1 (neurofibromin 1)
- RPS6KA3 (ribosomal protein S6 kinase A3)
- SOS1 (SOS Ras/Rac guanine nucleotide exchange factor 1)
- ITFG1 (integrin alpha FG-GAP repeat containing 1)
- NPEPPS (aminopeptidase puromycin sensitive)
- CSDE1 (cold shock domain containing E1)
- ANKRD28 (ankyrin repeat domain 28)
- SCD (stearoyl-CoA desaturase)
- TMEM123 (transmembrane protein 123)
- LMAN1 (lectin, mannose binding 1)
- SLCO1B3 (solute carrier organic anion transporter family member 1B3)
- NAALADL2 (N-acetylated alpha-linked acidic dipeptidase like 2)
- CTDSPL (CTD small phosphatase like)
- MGAT5 (alpha-1,6-mannosylglycoprotein 6-beta-N-acetylglucosaminyltransferase)
- EREG (epiregulin)
- MTHFD1L (methylenetetrahydrofolate dehydrogenase (NADP+ dependent) 1 like)
- R3HDM1 (R3H domain containing 1)
- OGA (O-GlcNAcase)
- PHF14 (PHD finger protein 14)
- EIF3A (eukaryotic translation initiation factor 3 subunit A)
- STRN3 (striatin 3)
- TM9SF3 (transmembrane 9 superfamily member 3)
- URI1 (URI1 prefoldin like chaperone)
- GPHN (gephyrin)
- APP (amyloid beta precursor protein)
- IARS1 (isoleucyl-tRNA synthetase 1)
- PRRC2C (proline rich coiled-coil 2C)
- SRSF11 (serine and arginine rich splicing factor 11)
- STT3B (STT3 oligosaccharyltransferase complex catalytic subunit B)
- PHIP (PHIP subunit of CUL4-Ring ligase complex)
- AOPEP (aminopeptidase O (putative))
- IER3 (immediate early response 3)
- DDX56 (DEAD-box helicase 56)
- KITLG (KIT ligand)
- DIAPH2 (diaphanous related formin 2)
- HPGD (15-hydroxyprostaglandin dehydrogenase)
- GIGYF2 (GRB10 interacting GYF protein 2)
- MAP3K2 (mitogen-activated protein kinase kinase kinase 2)
- GSK3B (glycogen synthase kinase 3 beta)
- FAM3C (FAM3 metabolism regulating signaling molecule C)
- WDR43 (WD repeat domain 43)
- HSD17B12 (hydroxysteroid 17-beta dehydrogenase 12)
- EIF3E (eukaryotic translation initiation factor 3 subunit E)
- CD2AP (CD2 associated protein)
- MARCHF6 (membrane associated ring-CH-type finger 6)
- IGFBP3 (insulin like growth factor binding protein 3)
- FAR1 (fatty acyl-CoA reductase 1)
- VWA8 (von Willebrand factor A domain containing 8)

Gene list: NVP-BHG712_SW48
NVP-BHG712 perturbation in SW48 cell line (Tahoe Therapeutics)
